Gene set: Sivelestat (sodium tetrahydrate)_COLO 205
Species: Homo sapiens
Database: Harmonizome dataset Tahoe Therapeutics Tahoe 100M Perturbation Atlas
Description: Sivelestat (sodium tetrahydrate) perturbation in COLO 205 cell line (Tahoe Therapeutics)
Set type: drug perturbation
Association: gene-drug perturbation associations by differential expression of gene following drug perturbation
Measurement: gene expression by RNA-seq

Increased expression (100):
MBNL2 BTBD9 SNTB1 FNDC3A DSCAM RNF43 RUNX1 PRELID2 SPTBN1 COG6 LRBA DNAJC3 MLPH LMO7 HSPA5 HSP90B1 FNIP1 RBM39 UBR5 GFPT1 NRIP1 SEC24D MCTP2 OGA SUCO
PTEN UBL3 EHF PHF3 NEBL MON2 ARHGAP32 TC2N TMEM39A FNDC3B HELZ KMT2C ERRFI1 FHIP1A COPA GBE1 SREBF2 KDM6A MEIS2 AP3B1 SEC23B ETNK1 GPRC5A UTY SEC31A
HDLBP MGAT5 MYH9 MAN1A1 USP3 ARRDC3 SEC61A1 MBD5 NCOA3 CPEB4 PDIA5 MBOAT2 FRK GALK2 LCORL CEMIP2 CHD9 LHFPL2 CADPS2 RBM33 ZC3H11A COPB1 SPRED1 AHNAK ESYT2
NBAS GRAMD2B NCOA2 DMXL2 TBPL1 PPARGC1A SEL1L PDE4D ZMYM2 TMEM263 DSPP ATOSA TSC22D2 UBR2 BHLHE40 ANO6 ZFC3H1 LNX2 KDM3A HIVEP3 CANX PTBP3 PHC3 PDK3 MAL2

Decreased expression (100):
B2M, LCN2, TPT1, EPSTI1, PTMA, LYZ, IFI6, HLA-B, IFI27, STS, RNF213, TMSB10, FTL, RPL35A, SP100, MX2, RPS6, LOC102724023, PLA2G2A, EGR1, GAPDH, HSP90AA1, MX1, RPL23, ZMYND8,
C6orf132, IFIT3, RIGI, IFITM3, XAF1, GMDS, TMC5, MT2A, SLC38A1, STAT1, CHST11, NPSR1, RABGAP1L, PKM, RPL19, RPS19, HLA-A, RPL34, PABPC1, RAB7A, S100A6, PARP14, RPL37A, RPS8, GCLC,
PMP22, CST3, TSHZ2, RPLP1, RPL11, ISG15, EIF2AK2, MAP7, RPL26, AREG, TPI1, RPS3, SERF2, SYNE2, RPL7L1, JUN, RPL12, ACTG1, VCL, RPS27, IFIT2, RPL31, YWHAB, PERP, EIF1,
RPS12, ANXA2, KRT19, FOS, ENO1, DSTN, ITGA6, TM4SF1, HLA-C, S100A11, RPS24, MAML2, POTEF, MPHOSPH8, PRRC2C, S100A9, IGFBP3, KPNB1, EPCAM, ELF3, RPL37, RPL7A, STAT3, HLA-E, RPL9
